Perturbed factor: STAT3 (DataSet_01_181)
Organism: Homo sapiens
Source: KnockTF
Method: differential expression after knockdown or knockout of a transcription factor or cofactor; direction is not given

Most changed genes, in the source's order (500):
SPRR2D, CCN1, CLDN1, EDN1, SFTA1P, OLR1, KLF6, SPRR2A, HERPUD1, WASF2, MFHAS1, ITPRIPL2, AMDHD2, SDCBP2, UGCG, WWC1, KCTD20, ZBTB43, UCA1, COBLL1, TPRG1L, TNFAIP1, SAMD4B, NOCT, STK40,
AGO2, UPP1, ARFGAP1, SLC20A2, SPRR1A, GNA11, PARP12, S100A4, GABARAPL1, KRT17, GARS1, CSRP1, DHDDS, SFN, VPS18, HOOK1, SLC7A11, SEMA3C, LAMB3, PSG4, TNIP1, DNAJB9, GBF1, RRAGC, STARD10,
TRIB1, LLGL1, ABLIM3, SAMD4A, CKAP4, ISG20, TNPO3, FERMT2, DCTN5, STX3, HMGCS1, ARID3A, DUSP1, CAVIN1, C1QTNF6, SOD2, CCNYL1, ATG9A, CDKN1A, AIG1, CHMP1A, SEC24C, VAT1, PPL, SPIRE1,
MFN2, DAPK3, MGRN1, PCDH7, TECPR1, HSPB8, BSDC1, ARHGAP17, SH3PXD2A, ATF3, ACTN4, CLEC4M, RNF40, H1-10, PPP1R15A, DNAJB2, STAT3, FHIP2A, GK, CORO1C, NRP1, CITED2, MGAT1, TMEM40, AKAP8L,
DUSP8, E2F5, MCOLN1, MX1, GNB2, KAT6A, KRT7, DDIT3, MAP1LC3B, LOC644936, ANKRD13A, SLC38A7, ACSS1, CLDN7, ACTN1, EHD4, LCP1, WARS1, MVP, POLR3B, SPTAN1, NRBP1, DGCR2, FLII, YARS1,
S100A14, RCAN1, FICD, NAA60, GRAMD2B, TLE1, ABCD1, NUAK2, NFKB2, DAGLB, RAB32, SRGAP1, SPNS1, PM20D2, CD46, SH3BP5L, ODZ3, SEC61A1, CARS1, SNX8, FAM91A1, MED16, POLRMT, PPARD, STXBP2,
CEBPD, SUPT5H, PISD, UGT2B7, DIAPH1, SLC3A2, RRP12, TMEM63B, DPP9, RAP1GAP, TPP1, NACA4P, NAGK, CMTM6, GIT1, MIR153-2, SDC4, NIBAN1, FAM111B, PIP5K1C, SOCS7, SPINT1, NOSTRIN, NUMA1, CDS1,
ANO1, JOSD1, HSPE1, LSM14A, LOC442454, ENTPD7, DOCK11, TNIP2, TMEM62, MCRIP1, GET3, MAP2K2, TNNC1, SATB2, CTPS1, STYXL1, CLCN7, BUD23, TGFBI, ARHGEF5, SMG5, MED12L, ATP6V0A1, TIMM44, NUDCD3,
FAM53B, ARHGEF18, IRF7, COTL1, SERPINB2, CGN, NOMO2, CDC34, TRIB3, MIR518E, LAMB1, GLS, RAB40B, NRIP1, PTBP3, CBX6, SGSH, LOC283314, SNORD80, SEC16A, MRTFA, PVR, UGT1A4, SEMA7A, CASZ1,
RYBP, RUSC2, PLAT, BBX, PIEZO1, SIGLEC16, CRABP2, GTF3C5, EEIG1, DENND4B, DDX27, JPT2, CCND1, AARSD1, EHD1, POLR3C, CXADR, MARS1, COPG1, RBM39, SLC11A2, HELZ, RBMS2, GPRC5A, COMMD9,
ADORA2B, CDKN3, NSMF, NDEL1, EDC4, NOTCH3, IGF2BP2, UPF1, EFTUD2, PTPN4, TTPAL, CKAP2, ZNF165, WIPI1, PRRC2A, AHNAK2, CAPZB, IFRD1, NDST1, TRIM2, RIOK3, FOXH1, ADRB2, COL10A1, SARS1,
ODC1, PTMA, ITM2B, ELL2, HYAL3, RRBP1, WFDC2, TMEM140, RSPRY1, IAH1, TOR3A, MAFG, FAM162A, ZNFX1, MAP3K11, LAMB2, MARCKSL1, CERT1, RBM42, GSK3B, GOLGA3, RAB9A, RIDA, EIF3J, B3GNT6,
HIF1AN, ZBED2, SMAD6, PABIR2, MYBL2, ITGA2, ZNF311, ARHGAP21, GCA, TAPBP, GMPPA, VEZT, WHR1, TMEM63A, SPINK1, PI4K2A, CRYBG2, MDK, POLR2J2, TNPO1, KEAP1, DNAJC5, KLF7, UBE2Z, STK39,
LMNB1, TMEM14A, RAB11FIP5, ST14, BCAR1, LOC643596, GOLGB1, INTS3, ATG2A, NUDT15, LOC100130932, SGCE, SUMO2, ZNF462, SLC38A2, RELB, USP7, LMTK3, RPAP1, TDG, GPC1, PNPLA2, MXD1, NAV3, ITPKC,
ATXN7L3, DUSP3, PIGF, PKN1, RIC8A, MAD2L1, PFKFB3, LRRFIP1, UNG, GADD45B, ELAPOR1, GNG10, EXT1, SMC5, SLC39A14, PARP10, KLK5, ORAI2, TRIM29, RTN4R, FLJ43681, FLJ40504, SNORD36A, TMEM186, FAM234A,
LARP4B, POR, THUMPD1, CD2BP2, LOC344967, GPX8, EXPH5, NPLOC4, MUC20, DENND2C, NODAL, KCNK6, KLK6, FST, NAP1L1, SAA2, ZPR1, MIR323A, APIP, FAM3C, RABGAP1, AKR1C3, ATP8B1, DDX43, MICALL1,
ULK1, PPP2R1A, DRC2, PRSS8, SHC1, PLEKHB2, PAFAH2, TRAF4, MAGEF1, PRDX2, CIC, IGFBPL1, GOLGA2, VPS26B, PANX2, GFPT1, STEAP1, HPS3, SLC44A3, RTF1, MTF1, AMBP, FKBP1B, TOM1, WNT7B,
SLC45A3, FBXO36, SFXN5, MIR586, DDX49, CHFR, JUND, SPTY2D1, TAF9, COMMD7, PEX6, TCFL5, MAFF, SEC31A, DNAJC3, RNH1, WDR82, SEC14L1, B3GNT1, ARHGAP18, XPR1, BMPR1A, SCAMP1, SAMD9L, INTS7,
SPOP, CACNA1S, MED24, TOP2A, PNPLA6, JUP, DUSP18, AKNA, EIF3C, TTC7B, ADD1, RANGAP1, CAPZA1, TTC7A, AARS1, DLST, CACNA1D, LOC644538, ATL3, B3GNT3, HAS3, ADM2, MRPL38, CKLF, CRISP2,
ENTPD4, SLC13A4, WDR41, ZNF148, RAB5B, UNC45A, SPSB1, ADAM11, XAB2, ADD3, XBP1, PSD4, MINDY2, CYP3A5, AP2B1, MEGF11, TDRD10, SPRR1B, FUT3, TUFT1, TMBIM1, VPS37B, TRMT61A, G6PD, ATF6
